# Salicylic acid_NCI-H1792

Organism: Homo sapiens
Source: Harmonizome dataset Tahoe Therapeutics Tahoe 100M Perturbation Atlas
Set type: drug perturbation
Association: gene-drug perturbation associations by differential expression of gene following drug perturbation
Measurement: gene expression by RNA-seq

Salicylic acid perturbation in NCI-H1792 cell line (Tahoe Therapeutics)

Increased expression (100):
- ITPR1 (inositol 1,4,5-trisphosphate receptor type 1)
- FN1 (fibronectin 1)
- SDK1 (sidekick cell adhesion molecule 1)
- HIVEP2 (HIVEP zinc finger 2)
- ABTB2 (ankyrin repeat and BTB domain containing 2)
- INTS6 (integrator complex subunit 6)
- KCNMA1 (potassium calcium-activated channel subfamily M alpha 1)
- PRELID2 (PRELI domain containing 2)
- NAV2 (neuron navigator 2)
- SMAD3 (SMAD family member 3)
- GBE1 (1,4-alpha-glucan branching enzyme 1)
- NHS (NHS actin remodeling regulator)
- COL7A1 (collagen type VII alpha 1 chain)
- CDH13 (cadherin 13)
- ATXN1 (ataxin 1)
- AADAC (arylacetamide deacetylase)
- MAGI2 (membrane associated guanylate kinase, WW and PDZ domain containing 2)
- MYH9 (myosin heavy chain 9)
- LOXL2 (lysyl oxidase like 2)
- DST (dystonin)
- PDLIM5 (PDZ and LIM domain 5)
- AGAP1 (ArfGAP with GTPase domain, ankyrin repeat and PH domain 1)
- GRB10 (growth factor receptor bound protein 10)
- ZSWIM6 (zinc finger SWIM-type containing 6)
- TRIO (trio Rho guanine nucleotide exchange factor)
- APLP2 (amyloid beta precursor like protein 2)
- PRKCA (protein kinase C alpha)
- MACF1 (microtubule actin crosslinking factor 1)
- VEGFA (vascular endothelial growth factor A)
- SYT1 (synaptotagmin 1)
- TGFB1 (transforming growth factor beta 1)
- ASPH (aspartate beta-hydroxylase)
- GLS2 (glutaminase 2)
- MAML3 (mastermind like transcriptional coactivator 3)
- SEPTIN9 (septin 9)
- PLOD2 (procollagen-lysine,2-oxoglutarate 5-dioxygenase 2)
- ASCC3 (activating signal cointegrator 1 complex subunit 3)
- MAP4K4 (mitogen-activated protein kinase kinase kinase kinase 4)
- HNRNPA2B1 (heterogeneous nuclear ribonucleoprotein A2/B1)
- UBR5 (ubiquitin protein ligase E3 component n-recognin 5)
- PSD3 (pleckstrin and Sec7 domain containing 3)
- EXT1 (exostosin glycosyltransferase 1)
- FAM20C (FAM20C golgi associated secretory pathway kinase)
- SLC4A7 (solute carrier family 4 member 7)
- DIP2C (DIP2 acetate--CoA ligase C (putative))
- VCL (vinculin)
- HMGA2 (high mobility group AT-hook 2)
- GALNT18 (polypeptide N-acetylgalactosaminyltransferase 18)
- LHFPL2 (LHFPL tetraspan subfamily member 2)
- SLIT2 (slit guidance ligand 2)
- HIVEP3 (HIVEP zinc finger 3)
- LRMDA (leucine rich melanocyte differentiation associated)
- ADAMTS14 (ADAM metallopeptidase with thrombospondin type 1 motif 14)
- MYC (MYC proto-oncogene, bHLH transcription factor)
- WLS (Wnt ligand secretion mediator)
- PFKP (phosphofructokinase, platelet)
- CEP250 (centrosomal protein 250)
- CAPRIN2 (caprin family member 2)
- IFI44L (interferon induced protein 44 like)
- HSP90B1 (heat shock protein 90 beta family member 1)
- SOD2 (superoxide dismutase 2)
- EZH2 (enhancer of zeste 2 polycomb repressive complex 2 subunit)
- SLC6A6 (solute carrier family 6 member 6)
- RASAL2 (RAS protein activator like 2)
- ZNF638 (zinc finger protein 638)
- PPP1R15A (protein phosphatase 1 regulatory subunit 15A)
- PTK2 (protein tyrosine kinase 2)
- CRIM1 (cysteine rich transmembrane BMP regulator 1)
- DDIT3 (DNA damage inducible transcript 3)
- CTBP2 (C-terminal binding protein 2)
- CTNNA1 (catenin alpha 1)
- NAV1 (neuron navigator 1)
- PFKFB4 (6-phosphofructo-2-kinase/fructose-2,6-biphosphatase 4)
- FBN1 (fibrillin 1)
- SQSTM1 (sequestosome 1)
- FAM13A (family with sequence similarity 13 member A)
- RNF213 (ring finger protein 213)
- SLC5A3 (solute carrier family 5 member 3)
- PPFIBP1 (PPFIB scaffold protein 1)
- PEAK1 (pseudopodium enriched atypical kinase 1)
- HDAC9 (histone deacetylase 9)
- PCBP2 (poly(rC) binding protein 2)
- GPC6 (glypican 6)
- DYNC1H1 (dynein cytoplasmic 1 heavy chain 1)
- SEL1L (SEL1L adaptor subunit of SYVN1 ubiquitin ligase)
- PIAS2 (protein inhibitor of activated STAT 2)
- CAMK1D (calcium/calmodulin dependent protein kinase ID)
- FLRT2 (fibronectin leucine rich transmembrane protein 2)
- NEBL (nebulette)
- YWHAG (tyrosine 3-monooxygenase/tryptophan 5-monooxygenase activation protein gamma)
- CDK6 (cyclin dependent kinase 6)
- ARHGAP32 (Rho GTPase activating protein 32)
- SUMF1 (sulfatase modifying factor 1)
- GFPT2 (glutamine--fructose-6-phosphate transaminase 2)
- MAML2 (mastermind like transcriptional coactivator 2)
- LDHA (lactate dehydrogenase A)
- LAMC1 (laminin subunit gamma 1)
- MCL1 (MCL1 apoptosis regulator, BCL2 family member)
- STK38L (serine/threonine kinase 38 like)
- TENT5A (terminal nucleotidyltransferase 5A)

Decreased expression (100):
- NAMPT (nicotinamide phosphoribosyltransferase)
- CD55 (CD55 molecule (Cromer blood group))
- OSMR (oncostatin M receptor)
- CD44 (CD44 molecule (IN blood group))
- CXCL8 (C-X-C motif chemokine ligand 8)
- GAPDH (glyceraldehyde-3-phosphate dehydrogenase)
- ZMYND8 (zinc finger MYND-type containing 8)
- STC1 (stanniocalcin 1)
- VIM (vimentin)
- TFPI2 (tissue factor pathway inhibitor 2)
- PTGS2 (prostaglandin-endoperoxide synthase 2)
- HIF1A (hypoxia inducible factor 1 subunit alpha)
- PTPN12 (protein tyrosine phosphatase non-receptor type 12)
- ZEB2 (zinc finger E-box binding homeobox 2)
- BASP1 (brain abundant membrane attached signal protein 1)
- NPC1 (NPC intracellular cholesterol transporter 1)
- PITPNC1 (phosphatidylinositol transfer protein cytoplasmic 1)
- RNF24 (ring finger protein 24)
- ETV6 (ETS variant transcription factor 6)
- AKAP12 (A-kinase anchoring protein 12)
- KDM2A (lysine demethylase 2A)
- CSGALNACT1 (chondroitin sulfate N-acetylgalactosaminyltransferase 1)
- TMSB10 (thymosin beta 10)
- TM4SF1 (transmembrane 4 L six family member 1)
- WSB1 (WD repeat and SOCS box containing 1)
- RAB27B (RAB27B, member RAS oncogene family)
- CYP1B1 (cytochrome P450 family 1 subfamily B member 1)
- NCOA7 (nuclear receptor coactivator 7)
- NRG1 (neuregulin 1)
- RBMS3 (RNA binding motif single stranded interacting protein 3)
- LRRFIP1 (LRR binding FLII interacting protein 1)
- AOPEP (aminopeptidase O (putative))
- S100A6 (S100 calcium binding protein A6)
- LMAN1 (lectin, mannose binding 1)
- SYAP1 (synapse associated protein 1)
- SPRED2 (sprouty related EVH1 domain containing 2)
- IER3 (immediate early response 3)
- ARHGAP5 (Rho GTPase activating protein 5)
- RAP1B (RAP1B, member of RAS oncogene family)
- MT2A (metallothionein 2A)
- EIF1 (eukaryotic translation initiation factor 1)
- ABCA1 (ATP binding cassette subfamily A member 1)
- GOLGA4 (golgin A4)
- MAP3K5 (mitogen-activated protein kinase kinase kinase 5)
- DAAM1 (dishevelled associated activator of morphogenesis 1)
- MINDY2 (MINDY lysine 48 deubiquitinase 2)
- DNAJC1 (DnaJ heat shock protein family (Hsp40) member C1)
- RPS6KA3 (ribosomal protein S6 kinase A3)
- DPYD (dihydropyrimidine dehydrogenase)
- NRP1 (neuropilin 1)
- ELL2 (elongation factor for RNA polymerase II 2)
- NR3C1 (nuclear receptor subfamily 3 group C member 1)
- GCC2 (GRIP and coiled-coil domain containing 2)
- KYNU (kynureninase)
- VRK2 (VRK serine/threonine kinase 2)
- PID1 (phosphotyrosine interaction domain containing 1)
- EGR1 (early growth response 1)
- EREG (epiregulin)
- ZC3H12C (zinc finger CCCH-type containing 12C)
- COXFA4L3 (cytochrome c oxidase associated subunit FA4L3)
- RAB1A (RAB1A, member RAS oncogene family)
- ITGA2 (integrin subunit alpha 2)
- ZFP36L1 (ZFP36 like 1 zinc finger CCCH-type)
- NF1 (neurofibromin 1)
- RNF149 (ring finger protein 149)
- HEG1 (heart development protein with EGF like domains 1)
- GPCPD1 (glycerophosphocholine phosphodiesterase 1)
- SRGAP1 (SLIT-ROBO Rho GTPase activating protein 1)
- KLF6 (KLF transcription factor 6)
- AKAP9 (A-kinase anchoring protein 9)
- ANKRD28 (ankyrin repeat domain 28)
- ZBTB20 (zinc finger and BTB domain containing 20)
- FRMD4A (FERM domain containing 4A)
- KMT2E (lysine methyltransferase 2E (inactive))
- IGFBP3 (insulin like growth factor binding protein 3)
- JMJD1C (jumonji domain containing 1C)
- KHDRBS1 (KH RNA binding domain containing, signal transduction associated 1)
- SIPA1L1 (signal induced proliferation associated 1 like 1)
- SNX9 (sorting nexin 9)
- RASSF8 (Ras association domain family member 8)
- TMEM263 (transmembrane protein 263)
- DENND4A (DENN domain containing 4A)
- KDM3A (lysine demethylase 3A)
- ARID3B (AT-rich interaction domain 3B)
- APBB2 (amyloid beta precursor protein binding family B member 2)
- COL12A1 (collagen type XII alpha 1 chain)
- TMEM87A (transmembrane protein 87A)
- NPEPPS (aminopeptidase puromycin sensitive)
- CDCP1 (CUB domain containing protein 1)
- VEZT (vezatin, adherens junctions transmembrane protein)
- CLMP (CXADR like cell adhesion molecule)
- RICTOR (RPTOR independent companion of MTOR complex 2)
- TFPI (tissue factor pathway inhibitor)
- SCD (stearoyl-CoA desaturase)
- SLC38A1 (solute carrier family 38 member 1)
- SREBF2 (sterol regulatory element binding transcription factor 2)
- TIMP1 (TIMP metallopeptidase inhibitor 1)
- SOX4 (SRY-box transcription factor 4)
- SEMA3A (semaphorin 3A)
- MX2 (MX dynamin like GTPase 2)
